Organism: Homo sapiens
Source: Harmonizome dataset Carcinogenome Chemical Perturbation Carcinogenicity Signatures
Set type: small molecule perturbation
Association: gene-small molecule perturbation associations by differential expression of gene following small molecule perturbation
Measurement: gene expression by L1000 assay

Increased expression (46):
- STAP2 (signal transducing adaptor family member 2)
- LGMN (legumain)
- DCUN1D4 (defective in cullin neddylation 1 domain containing 4)
- WASF3 (WASP family member 3)
- MELK (maternal embryonic leucine zipper kinase)
- SLC5A6 (solute carrier family 5 member 6)
- APBB2 (amyloid beta precursor protein binding family B member 2)
- FKBP14 (FKBP prolyl isomerase 14)
- BAX (BCL2 associated X, apoptosis regulator)
- PIK3C3 (phosphatidylinositol 3-kinase catalytic subunit type 3)
- PDLIM1 (PDZ and LIM domain 1)
- NUBPL (NUBP iron-sulfur cluster assembly factor, mitochondrial)
- WDTC1 (WD and tetratricopeptide repeats 1)
- ZNF747 (zinc finger protein 747)
- CCDC85B (coiled-coil domain containing 85B)
- RSRP1 (arginine and serine rich protein 1)
- KRIT1 (KRIT1 ankyrin repeat containing)
- FAM184A (family with sequence similarity 184 member A)
- CEP170 (centrosomal protein 170)
- RXYLT1 (ribitol xylosyltransferase 1)
- ZNF783 (zinc finger protein 783)
- DHDDS (dehydrodolichyl diphosphate synthase subunit)
- SPAG16 (sperm associated antigen 16)
- MRPL19 (mitochondrial ribosomal protein L19)
- VPS35 (VPS35 retromer complex component)
- SRRD (SRR1 domain containing)
- SETBP1 (SET binding protein 1)
- FBXO31 (F-box protein 31)
- ATL2 (atlastin GTPase 2)
- MYC (MYC proto-oncogene, bHLH transcription factor)
- FHL2 (four and a half LIM domains 2)
- LARS1 (leucyl-tRNA synthetase 1)
- PAFAH1B3 (platelet activating factor acetylhydrolase 1b catalytic subunit 3)
- EFEMP2 (EGF-like fibulin extracellular matrix protein 2)
- MARCHF3 (membrane associated ring-CH-type finger 3)
- SLC16A7 (solute carrier family 16 member 7)
- RAB27A (RAB27A, member RAS oncogene family)
- LYPLA2 (lysophospholipase 2)
- ROPN1B (rhophilin associated tail protein 1B)
- ZBTB38 (zinc finger and BTB domain containing 38)
- SHFL (shiftless antiviral inhibitor of ribosomal frameshifting)
- NME4 (NME/NM23 nucleoside diphosphate kinase 4)
- PPM1A (protein phosphatase, Mg2+/Mn2+ dependent 1A)
- TBC1D31 (TBC1 domain family member 31)
- PADI2 (peptidyl arginine deiminase 2)
- BMP4 (bone morphogenetic protein 4)

Decreased expression (27):
- ENOPH1 (enolase-phosphatase 1)
- SGK1 (serum/glucocorticoid regulated kinase 1)
- NUSAP1 (nucleolar and spindle associated protein 1)
- SUPV3L1 (Suv3 like RNA helicase)
- PSIP1 (PC4 and SRSF1 interacting protein 1)
- ANKRD10 (ankyrin repeat domain 10)
- BLCAP (BLCAP apoptosis inducing factor)
- STXBP2 (syntaxin binding protein 2)
- TUBA4A (tubulin alpha 4a)
- SLC3A2 (solute carrier family 3 member 2)
- RTF1 (RTF1 homolog, Paf1/RNA polymerase II complex component)
- EMC7 (ER membrane protein complex subunit 7)
- SPINT1 (serine peptidase inhibitor, Kunitz type 1)
- ARHGEF3 (Rho guanine nucleotide exchange factor 3)
- ATP6V1H (ATPase H+ transporting V1 subunit H)
- FBXO21 (F-box protein 21)
- MCOLN1 (mucolipin TRP cation channel 1)
- DUSP11 (dual specificity phosphatase 11)
- MLLT11 (MLLT11 transcription factor 7 cofactor)
- DYNC1LI1 (dynein cytoplasmic 1 light intermediate chain 1)
- PRCC (proline rich mitotic checkpoint control factor)
- S100A4 (S100 calcium binding protein A4)
- TRIB3 (tribbles pseudokinase 3)
- GFUS (GDP-L-fucose synthase)
- PDZK1IP1 (PDZK1 interacting protein 1)
- MDFI (MyoD family inhibitor)
- NFE2L1 (NFE2 like bZIP transcription factor 1)

Gene list: CRCGN015_MCF10A.TP53.M_24H:E15
bisphenol-a 11.11 um perturbation at 24 h in MCF10A.TP53.M (Carcinogenome)
